Organism: Homo sapiens
Source: Enrichr library LINCS L1000 Chem Pert
Set type: genes differentially expressed after treatment with a drug or compound
Resource: https://clue.io/

Up-regulated or higher (154):
KRT23, CCN2, AMIGO2, VEGFA, INAVA, IRS2, TMC5, TPP1, SPINK1, RIOK3, ERBB3, KDM5D, IGFBP7, NUPR1, IL32, IFI44L, CDC42BPA, BEX1, PAWR, DCUN1D4, HLA-E, HERC6, SP110, ERBB4, MX1,
MINDY1, FZD6, PPOX, OPTN, DEPP1, HLA-F, RGCC, ACADVL, TRIM22, ZFPM2, ATP9A, VCAM1, GATM, EDN1, SLC44A4, YPEL5, PRSS23, SULF1, RPS11, PSMB8, GSDMB, TRIB2, FOXO4, IFIT1, VDAC1,
ABLIM1, ACKR3, IFITM1, PROM1, CCNG2, FABP4, SOX4, MTSS1, P2RX4, TLR4, NPIPA1, LEPROT, SEL1L3, PCK1, SLC1A1, TNFSF10, ABCG1, TPM1, TM4SF1, GRB7, EIF1AY, ALDH2, RAB4A, PDGFC, ADIRF,
SP100, CYP4B1, KLF6, SOX9, PHYH, RSRP1, PTPRK, RECK, TIMP1, AHR, INHBA, OAS1, PLEKHF2, SH3BGRL, DKK2, DNAJB2, ASAH1, TCEAL9, ANXA4, DDX60, BNIP3L, MEIS1, ARMCX1, POLD4, AKR1C3,
MVP, DEFB1, CFB, ANXA1, ERBB2, PLCB4, CEMIP2, TIPARP, BMP4, MAFF, TPPP3, RETREG1, SOS2, MTMR11, DYNLT3, IRF9, BACE2, LGALS8, BTG1, IFI44, CD55, INSIG2, DAB2, VIM, RPL38,
DDX3Y, CP, FRY, IFI6, NOX4, SULT1C2, RPS4Y1, PIEZO2, LIMA1, MECOM, ANXA5, GATA2, GULP1, TOX3, GSN, BST2, SH3YL1, PLSCR4, THBS2, CLIC5, ORAI3, H2AC25, GRAMD2B, LGALS3, GPR137B,
CD36, VAT1, LDLR, IFI27

Down-regulated or lower (64):
- AKR1B1 (aldo-keto reductase family 1 member B)
- ANP32E (acidic nuclear phosphoprotein 32 family member E)
- AQP3 (aquaporin 3 (Gill blood group))
- ATF5 (activating transcription factor 5)
- AURKA (aurora kinase A)
- BIRC5 (baculoviral IAP repeat containing 5)
- BOP1 (BOP1 ribosomal biogenesis factor)
- CCDC86 (coiled-coil domain containing 86)
- CCNA2 (cyclin A2)
- CCNF (cyclin F)
- CD320 (CD320 molecule)
- CDC20 (cell division cycle 20)
- CDC25A (cell division cycle 25A)
- CDCA3 (cell division cycle associated 3)
- CENPN (centromere protein N)
- CHEK2 (checkpoint kinase 2)
- CIT (citron rho-interacting serine/threonine kinase)
- COL15A1 (collagen type XV alpha 1 chain)
- COL4A5 (collagen type IV alpha 5 chain)
- COL4A6 (collagen type IV alpha 6 chain)
- CPVL (carboxypeptidase vitellogenic like)
- CSTA (cystatin A)
- DIRAS3 (DIRAS family GTPase 3)
- EIF3B (eukaryotic translation initiation factor 3 subunit B)
- EIF4EBP1 (eukaryotic translation initiation factor 4E binding protein 1)
- FKBP5 (FKBP prolyl isomerase 5)
- FOXM1 (forkhead box M1)
- GAL (galanin and GMAP prepropeptide)
- GINS2 (GINS complex subunit 2)
- GLDC (glycine decarboxylase)
- GRWD1 (glutamate rich WD repeat containing 1)
- ID1 (inhibitor of DNA binding 1)
- LMNB2 (lamin B2)
- MALL (mal, T cell differentiation protein like)
- MAPK13 (mitogen-activated protein kinase 13)
- MLLT11 (MLLT11 transcription factor 7 cofactor)
- MYBL2 (MYB proto-oncogene like 2)
- MYLK (myosin light chain kinase)
- NME1 (NME/NM23 nucleoside diphosphate kinase 1)
- NOLC1 (nucleolar and coiled-body phosphoprotein 1)
- NPM3 (nucleophosmin/nucleoplasmin 3)
- NUP98 (nucleoporin 98 and 96 precursor)
- ODC1 (ornithine decarboxylase 1)
- PAICS (phosphoribosylaminoimidazole carboxylase and phosphoribosylaminoimidazolesuccinocarboxamide synthase)
- PARP1 (poly(ADP-ribose) polymerase 1)
- PBK (PDZ binding kinase)
- PHGDH (phosphoglycerate dehydrogenase)
- PLK1 (polo like kinase 1)
- POLD2 (DNA polymerase delta 2, accessory subunit)
- PPIF (peptidylprolyl isomerase F)
- PTTG1 (PTTG1 regulator of sister chromatid separation, securin)
- SCARB1 (scavenger receptor class B member 1)
- SFRP1 (secreted frizzled related protein 1)
- SNRNP25 (small nuclear ribonucleoprotein U11/U12 subunit 25)
- SORD (sorbitol dehydrogenase)
- SPINK5 (serine peptidase inhibitor Kazal type 5)
- SRM (spermidine synthase)
- SYNCRIP (synaptotagmin binding cytoplasmic RNA interacting protein)
- TPX2 (TPX2 microtubule nucleation factor)
- UBE2S (ubiquitin conjugating enzyme E2 S)
- UCHL1 (ubiquitin C-terminal hydrolase L1)
- VARS1 (valyl-tRNA synthetase 1)
- WNT5A (Wnt family member 5A)
- XIST (X inactive specific transcript)

Gene list: LJP005 HT29 24H-linsitinib-1.11
